Organism: Homo sapiens
Source: DSigDB
Evidence: expression signature from Connectivity Map microarrays

Down in PC3 cells (2):
LINC00273 SPEN

Compound: citiolone
